Organism: Homo sapiens
Source: Harmonizome dataset GEO Signatures of Differentially Expressed Genes for Viral Infections
Set type: virus perturbation
Association: gene-virus associations by differential expression of gene following viral infection
Measurement: gene expression by microarray

Increased expression (300):
ABL2, SLC17A4, SLC16A14, RFX6, TMEM86B, OR52B4, DMGDH, FRMD7, HECW1, BHMT2, KNG1, REG3A, CDC20B, MOG, RGS13, CSMD1, CLEC4F, MS4A3, SPOCK1, PAX6, LRIT2, CDCA4, NEU4, B2M, OR7G2,
ZNF804A, LCN8, ANKS1B, IL17A, CLCA2, PTTG1, IFITM3, GPR150, RNF213, QRFPR, SLC17A3, SATL1, NLRP14, CNTNAP4, STPG2, IRF9, ACOT1, HLA-E, RTP4, TMPRSS11D, DKK2, CBLN4, TRPV5, P4HA3, SLC26A7,
RNF157, TMEM145, MGAT5B, CAPNS2, TEDC1, STAT2, FEZF1, AP3B2, GRM3, PRPH2, LOC101929327, CAPN11, IZUMO1, ABO, HAO1, PLA2G10, IGFL3, TDRD7, CCNB3, PCDH15, GABRG1, RAG1, SNX31, PKN3, GBP4,
NEUROD4, NOX1, SP8, RBP2, KIRREL2, KRT82, NR0B1, LRFN2, WAPL, GARS1, SYT2, OR10A2, PAX3, ANKRD34B, FIBCD1, OR5AN1, MS4A2, NME2, CRMP1, GPATCH2, WDR19, C20orf141, TAF2, MYF5, ADAR,
SPINK8, OR8B4, LRP1B, XPO5, DMP1, OR3A1, VSX1, LINS1, KCNQ2, PMP2, C1orf105, KLK12, TH, ADAM29, PUDP, OR5AK2, USP44, NEUROD6, GPR149, UBA7, HLA-A, RNF126, SVOP, MED13L, PSME2,
CCDC6, WNT3, SERPINB13, ORC1, HELT, CNTN3, IFIT1B, DAO, OXGR1, TRAPPC10, BTBD10, KHDC3L, APEX2, THSD7B, TTC1, NWD1, OR2K2, LOC100129520, PATL1, GLRA4, TRIML1, TMEM184B, AIPL1, FGF23, TPO,
NTNG2, TMEM132B, DRD1, CDC25C, UNC80, ACBD3, KCNJ16, SLC35F1, PPP1R1C, TMED9, AVPR2, RLN3, PARP12, CHRNB4, MIXL1, FGF21, FAM135B, OR8G5, EIF5A, KRT26, IQCF5, CPVL, ICAM1, IFIT3, MMP20,
GARIN5B, GRM7, TRH, ANKRD53, MLST8, NMBR, ABTB3, ZC3H11D, CTTNBP2NL, PYM1, PDE12, TENT5D, PA2G4, MSH4, VSX2, RASA2, DIPK1C, RNF114, PLG, TFAP2C, CDC25A, LINGO3, UBE2V1, CXCL10, HBZ,
PKNOX2, ZP2, SIM1, LY6E, UGGT1, MTF1, LIN28B, SEC61A1, CD70, XAF1, APOA2, HSD17B7, MSX2, OR4F6, ESPNL, INSRR, OR5K1, NSMCE1, OR4C3, RBM41, DCLRE1B, MAEA, OR4C16, SHISA5, MEP1B,
CCL28, PCDH11X, PPP2CA, TRPM8, ANKDD1B, SLITRK4, CYP51A1, RNPS1, NKTR, ISLR2, WDR64, SACK1C, TOR2A, TJAP1, NPPC, HTR2A, PSMA7, RBM26, TAFA4, LMX1A, TAP1, CHRNA1, ASXL3, PMFBP1, SYCE1L,
GNAL, AFG2B, CCDC198, TNR, OAS1, CTDP1, EP400, EDC3, EIF1AD, WBP2NL, TEX101, OR52L1, SMG1, PKD1L2, LOC285423, IZUMO3, BCL2L13, OTC, CPNE4, OR13A1, B4GALNT3, SYS1, ZNFX1, RABEPK, TTPAL,
FBXW7, TMEM183A, SHMT1, TXNDC11, DNAJC11, STAT1, ARHGDIA, MYBBP1A, CD47, RBM14, SLC46A2, UTP14C, ATF4, IGFBP1, TAS2R39, B4GALNT4, MUC13, SREBF2, CENPT, ANKFY1, FAF2, DDX21, SH2D4B, GABRA1, ARCN1

Decreased expression (300):
LRRC39, RALYL, ANO2, GALM, PRTG, NELL1, TUB, ADNP, ETFRF1, RNF207, PDZD9, NIPBL, TSN, MCOLN3, TMIGD1, ERAS, GNG7, DIDO1, DPPA4, CXXC5, SLC45A4, NAT2, TRIAP1, PTGDR, C3orf18,
OR4A15, POLR3H, ADGRV1, PHYHIPL, SPOCK3, PABPC4L, RFLNB, UGT8, KCNAB3, NHSL1, RAB11FIP5, DEPDC5, OIT3, LSAMP, RPL38, TTYH1, CLCNKA, DACH2, SPATA46, GZMH, ACSL6, RPS8, PKHD1, FAM3C, NDUFS1,
RAX, GLI2, CLDN1, DGLUCY, DHX57, GPR34, LUC7L3, TSHR, LRTM1, KIAA1549L, SLC25A21, LIN7A, PPP1R17, KLHL13, SCAI, TXNDC16, PLAG1, FAM91A1, CEND1, OR5W2, NIPAL1, CHADL, SIM2, RCBTB1, NUBPL,
NME4, IGSF10, GLRB, UIMC1, DAB1, IL1RAPL2, CELF5, ZNF385B, LOC101929469, RPL5, NDUFA13, MOV10L1, GNG3, MGST3, RNF222, SCN2A, SLC33A2, MAST1, ZNF454, NDUFA1, MTHFD2L, TTLL5, EBF3, OXTR, TRMT5,
NOL7, KCNH7, LHCGR, STRADA, MAN2A2, FEZ1, JAKMIP2, IL36A, BTNL9, BPIFB4, ZNF322, CHML, RNPC3, MRPL36, CPZ, HBE1, UQCC6, BTBD1, RUBCN, SYT4, ADARB2, CHDH, CS, SLC25A40, MBD3L1,
MYPOP, TATDN3, FGF12, SNTG1, SLC26A3, ING3, RIT2, CCDC172, DSG1, FUT9, ADGRF2P, ZNF786, POLR3G, GDI2, IGFALS, MMP16, COP1, EXPH5, CDH18, EPHA8, RNFT2, NUDT12, PYROXD1, FAM163B, ABCA13,
MRGPRX1, LIN7C, GJA3, UBE2H, STXBP5L, ABCC10, CATSPER1, PEBP4, LRRD1, COMP, RSPO4, GPR61, VSTM2A, SPRYD4, NOVA1, TDRD6, SV2C, CUEDC2, GPR20, APPL1, RSPO2, ALG6, MPHOSPH9, GJC2, ADAM23,
ZNF2, RAB11FIP4, SYN3, MYO16, STK25, TAS2R4, TMEM35B, NDUFB9, DLX2, HSPB3, RGS9BP, OPCML, CRYGN, ABCC6, OSTN, STYXL2, GBE1, TAF11, TMPRSS7, PNMA2, CDCP2, CCDC106, OR4L1, EIF1AY, TMEM150C,
SALL3, SERPINB4, SLC35D3, FBXO21, DSTYK, HERC1, OR5AP2, HOXB1, AQP7, RFX7, CCDC73, HTR2C, HEMGN, ADAM12, ABHD18, LRRTM3, PPARGC1A, ZNF565, ARSK, ENOX2, SLC9A2, PRRG1, IHH, CRISP2, BRD7,
KIF5A, YPEL1, CXXC4, LCA5L, CDKN2A, KRTAP4-9, C11orf87, EXTL1, MED14, TBC1D5, MISO1, ERMP1, ADAMTS19, VSTM2B, BMX, PECR, C5orf63, BZW2, LSM10, FZD10, IGSF23, TKT, MBTD1, MORF4L1, AGPAT5,
SHPK, KRT4, TEKTIP1, MAPK10, C9orf85, KCNJ3, MEI4, ATP5MG, UNC5C, VPS13B, SLC30A2, BAIAP2L2, MSRA, GRM8, PGBD1, ACSBG2, ZFP42, UCN3, CYP1A2, SAMD11, TIGD3, OR6K2, ZNF316, COX7B, STUM,
RDH14, CCN6, RPL7, SLC24A2, ZNF277, PRRT2, AMDHD1, IGFN1, N4BP2, AP3M1, SENP7, FEZF2, SEL1L3, PIP4P2, KBTBD12, UQCRHL, ALX1, OSBP2, NHERF4, PRSS35, ZBTB1, IGFBPL1, NUDT18, LIX1, ACACB

Gene list: A-Vietnam-1203_CIP048_RG4-2004(H5N1)PB2-627E_4day-MOI-10^4_None_GSE43301
Study: GSE43301
Link: http://www.ncbi.nlm.nih.gov/geo/query/acc.cgi?acc=GSE43301
